# SETD2

Organism: Homo sapiens
Source: Harmonizome dataset LINCS L1000 CMAP CRISPR Knockout Consensus Signatures
Set type: gene perturbation
Association: gene-gene associations by differential expression of gene A following perturbation of gene B
Measurement: gene expression by L1000 assay

SET domain containing 2. Huntington's disease (HD), a neurodegenerative disorder characterized by loss of striatal neurons, is caused by an expansion of a polyglutamine tract in the HD protein huntingtin. This gene encodes a protein belonging to a class of huntingtin interacting proteins characterized by WW motifs. This protein is a histone methyltransferase that is specific for lysine-36 of histone H3, and methylation of this residue is associated with active chromatin. This protein also contains a novel transcriptional activation domain and has been found associated with hyperphosphorylated RNA polymerase II. [provided by RefSeq, Aug 2008] (NCBI Entrez Gene Database, 29072)

Increased expression (249):
CXCL14, GPNMB, TIMM22, AMDHD2, GATA3, C2CD2, TFPI2, MAFB, SPON2, PDZK1IP1, RUNX3, RND3, BIRC3, FKBP11, CARMIL1, SLC1A1, NOTCH1, MMP7, PLK2, FXYD2, ENAH, PLEKHA5, HMOX1, PIEZO1, JMJD6,
AQP3, EEF1A2, RBM34, PLAAT3, CYP1B1, TNFRSF10B, TCN1, RELB, GRB7, HOXC6, H2AC6, LTBP2, KCNJ16, GPR137B, CDKN1A, PI3, IL32, CA12, HOXC10, P3H2, TUFT1, LYPD3, IPO13, MBD1, RAB29,
SLC6A8, CLTB, CTSA, CTSD, CXCL5, PRR5, CD7, PLAAT4, DGKZ, HIP1R, NELL2, RAMP1, LPCAT1, VNN1, REG1A, TFF1, GATAD2A, KRT17, SLC35F2, SDC4, GOLT1B, RAI14, MINK1, CCL5, SCGB2A2,
MGLL, PRKCI, CRYBG1, NAT1, KRT14, PTGES, EIF5B, EMP3, MAF, MMP1, THBS2, KDSR, CAMK2N1, TAPBP, PLIN2, AACS, ACADVL, MMP3, SNCA, TSLIG3A, GOLGA8A, BAMBI, NOTCH3, LTF, H1-2,
REXO2, ASPN, RANGAP1, MAN1C1, XIC, CRISPLD2, TFPI, GSPT2, TAX1BP3, TFRC, ATG2A, KRT19, GADD45A, CCL20, JCHAIN, FBP1, CCN3, UPP1, MT1X, FBLN2, PLXNA1, DEGS1, PLEKHM1, BRD4, PIK3CD,
ZC3H12A, GBA1LP, TRIM8, CXCL8, KIAA0930, TGFB1, TYMP, DDX3X, ACP5, UCP2, BIRC2, GNG12, SLC3A1, SLC39A14, ABHD6, POU2AF1, REX1BD, VCAM1, INTS13, ANXA4, ADAM8, JADE2, SLC38A1, DUSP5, IKBKE,
BCL2L1, PIP4K2C, CYFIP2, PF4, CRYAB, MCOLN1, COL6A2, EXOSC4, TNC, SLC20A1, EHD1, BCL11B, SPINK1, NME3, DPP4, ITGAV, SLC25A1, TEX10, RAP1GAP2, OFD1, DGKA, PRKACB, PRR13, PTEN, MMP9,
ATP6V0D1, PAPSS2, ZMAT3, PICALM, VOPP1, S100A11, MICAL1, SPATA20, CYP27B1, KRT7, CDH16, CCND3, RHOD, PIP, SQSTM1, E2F3, DUSP7, TPST2, GCC2, ADA, PUM3, CHST12, TUT7, NPY1R, GPRC5A,
PHLDA2, PHF1, PARP12, OSBPL8, STARD3, SPATA2L, MAGEA3, IER5, MICALL2, AGRN, MICALL1, PPIF, PKP1, DST, KMO, MVP, PPDPF, CTSW, LAT2, GAREM1, MFAP3L, QSOX1, C6orf62, APOL2, ZMIZ2,
SMURF2, S100A7, PITPNC1, MAPK13, CTSK, ANGPTL2, MBOAT7, MX2, H2BC5, REG1B, TRPM4, BCL3, ZMPSTE24, POLG2, R3HDM4, CBX6, RABEP2, SBF1, BAZ1A, PXDC1, EHHADH, MME, TDG, HSPH1

Decreased expression (250):
TUBB6, MAP7, RGCC, MAMLD1, PCP4, SPARCL1, PUF60, SPON1, DPYSL3, CD200, CEACAM5, SCGB2A1, KIF5C, CXCL10, NPIPB3, SIRT3, IFI44L, HACD3, ARID4A, PTPRN2, ALDH3A1, TGFBR2, MUC16, ALDH1A1, HBB,
GUSBP3, ETS2, REEP1, FOLR1, CPE, GGH, SOX17, MYO5C, ALDH3A2, GATA6, ESRP1, RNASE1, KHDRBS3, CCNA2, CLU, MYH11, LGR5, PCYOX1, CLIC5, MSLN, SCGB1A1, ST6GALNAC2, DLK1, LAPTM4B, RHOBTB3,
LRRC37A3, PDLIM3, ANXA3, CDH3, ASCL1, HHEX, PTGIS, PLN, RPA3, RCN2, RPS4Y1, ATP2A2, MYB, PCLAF, KIF20A, NDUFB6, TMOD3, ACYP2, EXOC5, BTBD3, FGF9, CACNA2D2, ANOS1, H1-0, FAM171A1,
HNRNPA3, COMMD10, C7, GBP1, SOX11, HMGB2, RHOA, MPO, RAPGEF5, GLUL, ACTB, HMGB3, SELENOP, GSTA4, FBN1, SLC27A2, PEG10, ZNF721, KDM3A, PRTN3, ATAD2, CYP4B1, NDUFS4, MRPS28, TSPAN6,
CHD7, TFDP1, AUTS2, IMPA2, PHYH, ELANE, CXCL11, MECOM, POLE2, EML4, TAF9B, NUDT21, EIF1AY, SMARCA1, WFDC2, FHL1, SRP9, MEIS1, FAM107A, CNTN1, CALCA, SRSF1, SORBS1, FZD6, KIF14,
AKR1C3, RMND1, DHFR, ATP8B1, MNAT1, KRCC1, GNAS, CLC, MATN2, SNAP25, NFASC, IFITM1, MRPL13, MAGT1, HS3ST1, PPP1CB, ANG, NR1D2, CCL14, ZBTB38, TPPP3, APOC1, KDM5D, RBBP4, BCL11A,
FOXA2, TIMP3, ZSCAN31, FGFR1, FXYD6, KLHL23, KLF9, DKK3, LAMP5, CEACAM1, NDUFAB1, MPZL2, RBM3, PER3, MARCKS, WEE1, NDUFA7, STMN2, MNDA, EPHB2, FTO, CHKB, SCNN1A, NKX2-1, TTK,
RARRES1, CDS1, HOXA5, OAS2, EREG, VLDLR, HSBP1, CIT, B3GNT2, ZNF160, TXNIP, CXCL9, ATP1A2, GAB2, SCARB2, SPARC, LGALS1, ASPM, BTG3, PLAGL2, MS4A3, DDHD2, GPHN, STON1, PSRC1,
TENT5A, SV2C, CYC1, CASP2, SYNGR3, FOXF1, PTH2R, RAD21, DUT, A2M, TMSB15A, IFI27, GSTA1, PCK2, WT1, AP1S2, KIF15, COG7, CLIC4, ACSL5, ACTA2, EXPH5, ANXA6, SPIN1, MRPL19,
PPP1R13B, FABP1, FGF13, NCK1, DMAC2L, CANX, HIPK3, ID4, C8orf33, SQLE, ENPP2, RNASE2, TAGLN, SRI, SNX5, FN1, NES, TSPAN7, ARAP3, CYP2B6, CBX1, DLGAP5, MCF2L, PRG2, HMGB1

Link: https://ncbi.nlm.nih.gov/gene/29072
